# Aspirin_NCI-H1573

Organism: Homo sapiens
Source: Harmonizome dataset Tahoe Therapeutics Tahoe 100M Perturbation Atlas
Set type: drug perturbation
Association: gene-drug perturbation associations by differential expression of gene following drug perturbation
Measurement: gene expression by RNA-seq

Aspirin perturbation in NCI-H1573 cell line (Tahoe Therapeutics)

Increased expression (100):
EGFR, OSMR, TBC1D22A, LAMC2, SLTM, STAT1, MKI67, CES1, PTGS2, CAMTA1, LAMA4, AGO2, ELL2, VCL, SAMD4A, NABP1, TRAPPC9, PRELID2, NPC1, SHANK2, ITGA2, SENP5, EXT1, KIAA1328, SIPA1L1,
GSK3B, GPATCH2L, RASA2, TRIP12, NGLY1, KIAA1217, BMP6, DOCK1, PPP6R3, KLC1, WDR26, BRWD3, DOCK5, RNF169, LRP12, UBR4, SPRED1, RUNX1, BMAL2, DSCAM, SCLT1, ZC3H11A, RTN4, FAT1, CTNND1,
RLIM, MON2, SOD2, PRKCE, BRWD1, UBR1, ATP13A3, SETX, EXOC6B, PPP1R15B, KIAA0232, ZFAND6, OGT, ENTPD7, XRRA1, FER, VPS13B, RAB28, DTNA, SPRED2, NF1, ARHGEF12, PPFIA1, GLS2, SLC35F5,
BCAR3, FZR1, ATP11A, CCNL1, SEPTIN10, MYO1B, CEP95, ZC3H12B, RALGAPA2, MYO5B, ANKRD17, HAPSTR1, SRGAP1, HIVEP2, TMEM39A, FRY, PHF20L1, DCUN1D3, TMTC2, SFPQ, PDLIM5, CYP24A1, GOLGB1, KCNK1, PATJ

Decreased expression (100):
GAPDH, TMSB10, ERO1A, NDRG1, PTMA, HSP90B1, FTL, MT2A, PKM, TPT1, CAV1, FAM13A, S100A10, RPS3, LDHA, SEC61G, ASPH, ENO1, PABPC1, RPLP1, ANXA2, LOC112694756, RPL35A, ACTG1, CEACAM6,
CXCL8, CD55, B2M, RPS25, P4HA1, GPRC5A, CEACAM5, CST3, RPS8, FNDC3B, EGR1, RPLP0, SLC38A1, PTPRM, RPS6, IGFBP3, RPS12, ZMYND8, RPL37A, CPE, RPL31, RPS27A, MYOF, EIF1, RBPJ,
HSPA5, NFKBIA, RPS24, KRT18, S100P, RPL11, BTG1, TPD52, CAV2, KRT7, CALM1, RPL34, S100A6, RPL12, RPL8, KMT2E, HSP90AA1, STC1, P4HB, ATP1B1, PDIA3, NAMPT, IER3, HMGA1, GNAS,
RPS19, RPL19, PDE8A, WASF2, RPL37, HSP90AB1, PDE4D, SEMA4B, CANX, UBC, AKAP12, KTN1, FTH1, S100A9, ANKRD37, PRRC2C, DDIT4, RACK1, GNPDA1, MYL12A, AKR1C1, RPL7, RPL30, RPS29, EGLN3
